Set: CPC014 MCF7 24H-BRD-K01436366-10.0
Species: Homo sapiens
Database: Enrichr library LINCS L1000 Chem Pert
Set type: genes differentially expressed after treatment with a drug or compound
Resource: https://clue.io/

Up-regulated or higher (96):
- ADCYAP1 (adenylate cyclase activating polypeptide 1)
- ADGRE5 (adhesion G protein-coupled receptor E5)
- AKR7A2 (aldo-keto reductase family 7 member A2)
- ALMS1 (ALMS1 centrosome and basal body associated protein)
- ALOX5AP (arachidonate 5-lipoxygenase activating protein)
- ANKRD17 (ankyrin repeat domain 17)
- APOC1 (apolipoprotein C1)
- APPBP2 (amyloid beta precursor protein binding protein 2)
- ARID1A (AT-rich interaction domain 1A)
- ARSD (arylsulfatase D)
- ATP5MJ (ATP synthase membrane subunit j)
- ATP6V0A2 (ATPase H+ transporting V0 subunit a2)
- BAX (BCL2 associated X, apoptosis regulator)
- BCL7C (BAF chromatin remodeling complex subunit BCL7C)
- C1orf116 (chromosome 1 open reading frame 116)
- C2CD2L (C2CD2 like)
- CALU (calumenin)
- CAPG (capping actin protein, gelsolin like)
- CCHCR1 (coiled-coil alpha-helical rod protein 1)
- CCND2 (cyclin D2)
- CELSR3 (cadherin EGF LAG seven-pass G-type receptor 3)
- CEP104 (centrosomal protein 104)
- CEP68 (centrosomal protein 68)
- CFAP68 (cilia and flagella associated protein 68)
- CFH (complement factor H)
- CLU (clusterin)
- CNOT6 (CCR4-NOT transcription complex subunit 6)
- CNPPD1 (cyclin Pas1/PHO80 domain containing 1)
- COBL (cordon-bleu WH2 repeat protein)
- COPZ2 (coat protein complex I subunit zeta 2)
- CRIPT (CXXC repeat containing interactor of PDZ3 domain)
- CRYZ (crystallin zeta)
- CYP2E1 (cytochrome P450 family 2 subfamily E member 1)
- CYP4F11 (cytochrome P450 family 4 subfamily F member 11)
- DKFZP434A062 (uncharacterized LOC26102)
- DKK3 (dickkopf Wnt signaling pathway inhibitor 3)
- DPF2 (double PHD fingers 2)
- DSN1 (DSN1 component of MIS12 kinetochore complex)
- DTL (denticleless E3 ubiquitin protein ligase adapter)
- DYRK2 (dual specificity tyrosine phosphorylation regulated kinase 2)
- EAF2 (ELL associated factor 2)
- EI24 (EI24 autophagy associated transmembrane protein)
- EIF2D (eukaryotic translation initiation factor 2D)
- ELF5 (E74 like ETS transcription factor 5)
- ENDOU (endonuclease, poly(U) specific)
- ENSA (endosulfine alpha)
- FGA (fibrinogen alpha chain)
- GHR (growth hormone receptor)
- GLI2 (GLI family zinc finger 2)
- GOLGB1 (golgin B1)
- HAB1
- HTR3A (5-hydroxytryptamine receptor 3A)
- HTR5A (5-hydroxytryptamine receptor 5A)
- HUS1 (HUS1 checkpoint clamp component)
- IDH3A (isocitrate dehydrogenase (NAD(+)) 3 catalytic subunit alpha)
- IFT122 (intraflagellar transport 122)
- ITGA8 (integrin subunit alpha 8)
- ITIH4 (inter-alpha-trypsin inhibitor heavy chain 4)
- KAZALD1 (Kazal type serine peptidase inhibitor domain 1)
- L1CAM (L1 cell adhesion molecule)
- MAMLD1 (mastermind like domain containing 1)
- MAP2K2 (mitogen-activated protein kinase kinase 2)
- MEIS3P1 (Meis homeobox 3 pseudogene 1)
- MFF (mitochondrial fission factor)
- MIA2 (MIA SH3 domain ER export factor 2)
- NBR1 (NBR1 autophagy cargo receptor)
- NCR3 (natural cytotoxicity triggering receptor 3)
- NOP14-AS1 (NOP14 antisense RNA 1)
- NOX4 (NADPH oxidase 4)
- ODR4 (odr-4 GPCR localization factor homolog)
- OGFOD1 (2-oxoglutarate and iron dependent oxygenase domain containing 1)
- OTOF (otoferlin)
- P2RY14 (purinergic receptor P2Y14)
- P2RY2 (purinergic receptor P2Y2)
- P4HA2 (prolyl 4-hydroxylase subunit alpha 2)
- PKP3 (plakophilin 3)
- PLEKHH3 (pleckstrin homology, MyTH4 and FERM domain containing H3)
- PLPBP (pyridoxal phosphate binding protein)
- PNP (purine nucleoside phosphorylase)
- PPIG (peptidylprolyl isomerase G)
- PPP6R1 (protein phosphatase 6 regulatory subunit 1)
- PRKCQ (protein kinase C theta)
- PTPRF (protein tyrosine phosphatase receptor type F)
- RAD50 (RAD50 double strand break repair protein)
- RBCK1 (RANBP2-type and C3HC4-type zinc finger containing 1)
- RNF19A (ring finger protein 19A, RBR E3 ubiquitin protein ligase)
- SLC35B1 (solute carrier family 35 member B1)
- SYNRG (synergin gamma)
- TAF1A (TATA-box binding protein associated factor, RNA polymerase I subunit A)
- TALDO1 (transaldolase 1)
- TANC2 (tetratricopeptide repeat, ankyrin repeat and coiled-coil containing 2)
- TBC1D1 (TBC1 domain family member 1)
- VCAM1 (vascular cell adhesion molecule 1)
- ZWINT (ZW10 interacting kinetochore protein)
- ZXDB (zinc finger X-linked duplicated B)
- ZXDC (ZXD family zinc finger C)

Down-regulated or lower (102):
CD74 ARHGAP35 DECR2 EVX1 CLINT1 AMD1 ARHGDIB SLC1A4 AMBRA1 ADCK2 LSM14A APAF1 CD24 TOP2A ERAP1 ACTR5 CES3 CARMIL1 WIPF2 PLK1 DUSP3 ACTB GPATCH3 LSR PVR
BABAM2 CISD1 DDOST GNPAT JPT2 ALDH3B1 REX1BD CD7 DAXX TCERG1 CASP1 STAT5B MARS1 ACSBG1 ATOX1 GGA1 ADD3 TRAPPC6A AASDHPPT ASAH1 NR2E3 FASTKD1 GFI1B LAGE3 TACC2
GORASP2 CMKLR1 COPB2 DIMT1 ANKRD12 IGHM DEGS1 ASMT ATXN7L1 ASB1 TOX4 CALY IGF2R DNAJA2 MNAT1 CD86 DICER1 CD209 CYP1A1 FBXO11 ATP6V1D GABRP TFDP1 ME2 CTRL
GPR161 COA1 NRIP3 HLA-DMA BRD3OS ASPN ABHD4 BBLN CHAT EFCAB14 RPS6 FLJ11292 ADAM5 MSH6 PTK2B FOLH1 FBRS DENND3 LINC01565 MYL9 CCL13 ZSCAN16 B3GALT1 POP4 CASP10
ATP2A3 FBLN2
